# BRD-K10882151_BO2 (inhibits RAD51)_A549_6.0_h_40.0_um

Organism: Homo sapiens
Source: Harmonizome dataset LINCS L1000 CMAP Signatures of Differentially Expressed Genes for Small Molecules
Set type: small molecule perturbation
Association: gene-small molecule associations by differential expression of gene following small molecule perturbation
Measurement: gene expression by L1000 assay

Increased expression (80):
- VEGFA (vascular endothelial growth factor A)
- DUSP5 (dual specificity phosphatase 5)
- 1060P11.3
- FZD7 (frizzled class receptor 7)
- PLAAT3 (phospholipase A and acyltransferase 3)
- DDAH2 (DDAH family member 2, ADMA-independent)
- SLC16A3 (solute carrier family 16 member 3)
- ETV1 (ETS variant transcription factor 1)
- RNF167 (ring finger protein 167)
- KLF4 (KLF transcription factor 4)
- PFKFB3 (6-phosphofructo-2-kinase/fructose-2,6-biphosphatase 3)
- AREG (amphiregulin)
- SCPEP1 (serine carboxypeptidase 1)
- SIX1 (SIX homeobox 1)
- CRISPLD2 (cysteine rich secretory protein LCCL domain containing 2)
- BNIP3L (BCL2 interacting protein 3 like)
- FADS1 (fatty acid desaturase 1)
- PDGFRL (platelet derived growth factor receptor like)
- HK2 (hexokinase 2)
- HTATIP2 (HIV-1 Tat interactive protein 2)
- TPD52 (tumor protein D52)
- COL9A3 (collagen type IX alpha 3 chain)
- HSPA6 (heat shock protein family A (Hsp70) member 6)
- HMOX1 (heme oxygenase 1)
- HERPUD1 (homocysteine inducible ER protein with ubiquitin like domain 1)
- MSMO1 (methylsterol monooxygenase 1)
- IGF1R (insulin like growth factor 1 receptor)
- CD55 (CD55 molecule (Cromer blood group))
- G0S2 (G0/G1 switch 2)
- IQGAP1 (IQ motif containing GTPase activating protein 1)
- PLIN2 (perilipin 2)
- IGHM (immunoglobulin heavy constant mu)
- ENO2 (enolase 2)
- TPP1 (tripeptidyl peptidase 1)
- ANXA5 (annexin A5)
- PMAIP1 (phorbol-12-myristate-13-acetate-induced protein 1)
- DNAJB2 (DnaJ heat shock protein family (Hsp40) member B2)
- IGL (immunoglobulin lambda locus)
- CDKN1C (cyclin dependent kinase inhibitor 1C)
- CHIC2 (cysteine rich hydrophobic domain 2)
- AKAP13 (A-kinase anchoring protein 13)
- STXBP1 (syntaxin binding protein 1)
- GOLM1 (golgi membrane protein 1)
- LDLR (low density lipoprotein receptor)
- PHLDA1 (pleckstrin homology like domain family A member 1)
- PRKAR1A (protein kinase cAMP-dependent type I regulatory subunit alpha)
- KLHL24 (kelch like family member 24)
- WIPI1 (WD repeat domain, phosphoinositide interacting 1)
- MTMR11 (myotubularin related protein 11)
- JMJD6 (jumonji domain containing 6, arginine demethylase and lysine hydroxylase)
- CYP1B1 (cytochrome P450 family 1 subfamily B member 1)
- COMP (cartilage oligomeric matrix protein)
- BAG3 (BAG cochaperone 3)
- EFHD1 (EF-hand domain family member D1)
- MXI1 (MAX interactor 1, dimerization protein)
- NPC1 (NPC intracellular cholesterol transporter 1)
- WASHC3 (WASH complex subunit 3)
- ALDH2 (aldehyde dehydrogenase 2 family member)
- BNIP3 (BCL2 interacting protein 3)
- TRIB3 (tribbles pseudokinase 3)
- WBP2 (WW domain binding protein 2)
- HSPA1A (heat shock protein family A (Hsp70) member 1A)
- INSIG1 (insulin induced gene 1)
- SCD (stearoyl-CoA desaturase)
- IGKC (immunoglobulin kappa constant)
- IGFBP2 (insulin like growth factor binding protein 2)
- IGFBP5 (insulin like growth factor binding protein 5)
- RGS2 (regulator of G protein signaling 2)
- CHST15 (carbohydrate sulfotransferase 15)
- AGR2 (anterior gradient 2, protein disulphide isomerase family member)
- SAT1 (spermidine/spermine N1-acetyltransferase 1)
- CD9 (CD9 molecule)
- DNAJB1 (DnaJ heat shock protein family (Hsp40) member B1)
- ADH1B (alcohol dehydrogenase 1B (class I), beta polypeptide)
- AMDHD2 (amidohydrolase domain containing 2)
- CAPN2 (calpain 2)
- GEM (GTP binding protein overexpressed in skeletal muscle)
- DDIT3 (DNA damage inducible transcript 3)
- IER5 (immediate early response 5)
- PGAP6 (post-GPI attachment to proteins 6)

Decreased expression (42):
ZNF512B CCN1 NDP LCN2 G3BP2 TFRC LYZ IL7R PIK3C2B DKK1 LOC100505650 C3 SCGB2A1 PRAME ATF5 EIF1AX DCK CD1E ID2 NQO1 PI3 INTS3 GRWD1 RBM3 NELL2
TM4SF1 CCND1 NAV3 CCL2 SORL1 TIPARP CFLAR STAT1 LPAR6 KIF20A PON2 S100A7 UQCRFS1 HSPB8 ID1 HES1 NT5DC2
